Organism: Homo sapiens
Source: Harmonizome dataset CMAP Signatures of Differentially Expressed Genes for Small Molecules
Set type: small molecule perturbation
Association: gene-small molecule associations by differential expression of gene following small molecule perturbation
Measurement: gene expression by microarray

Increased expression (99):
AAGAB ADAM29 ADD2 ADPRM AHI1 APP ATF6B ATP6V0A1 B3GNT4 BAX CABYR CD79B CD80 CDC14B CETN1 CHRD CHST5 CLGN CLIC2 COL8A1 CROCC CTNNA1 CYP2C8 DCX DENND1C
DHODH EAF2 EGOT ERG FKBP5 FSTL3 GNG3 GPR137 H1-4 HLA-G HNMT IL1B IL22 INPP4A JAK2 KCNK1 KIR2DL1 KLHL20 KRT16 KRT17 LINC03124 LRRC75B LTBP2 MAPK1IP1L MAPRE2
MT1F MTHFR MXD3 MYLK NAB1 NAB2 NCKIPSD NEK9 PDC PRND PTGER3 PTPN21 PTPRD PXN QPCTL QTGAL QTRT1 RAB35 RHEB RND1 SCD SEMA4G SIRT3 SLC16A3 SLC30A1
SLC35E2A SMAD4 SOCS7 STK17A STMN1 STX7 SUGP1 SUN1 SYBU SYK TAFAZZIN TAS2R1 TBX5 TET3 TGM2 TRIM15 TRIP11 USP2 VAMP1 ZBTB18 ZFPL1 ZFTRAF1 ZNF747 ZYX

Decreased expression (99):
ABHD18 ADGRE5 AHDC1 ALPK1 ANKRD13C-DT ASPHD1 BBC3 BIRC7 BRPF1 C1orf35 C1QTNF3 C8ORF60 CCNL2 CES3 CFAP44 CHPF CLCN2 CLSPN CLUHP3 CNNM1 CYP1A1 DGCR11 DHRS11 ETNK2 FBXL15
FUZ GCNT1 GIT1 GNB1L GPATCH2L GPX2 GTF2H3 H2BC11 HPSE IFT22 IFT70A IMPG2 INPPL1 IRF9 ITPKB KIF3B KLHL27 LMO2 LRP2 LRRC8D MBNL3 MBTD1 MECR MFSD11 MPI
MRNIP NEAT1 NECTIN3 NIPAL2 NR1H3 NUDT6 ONECUT2 PGGT1B PLEKHM2 PROCR PRRG4 RAC3 RAMP1 RANGRF RFNG RFTN1 RHPN1-AS1 RIPK1 RNF121 RNF122 RNF2 RNF43 RPH3AL RPL23AP32 SALL2
SCGB2A2 SIRAL2 SLC16A10 STAG3L1 SUZ12P1 TAOK1 TCTN1 THUMPD2 TINF2 TMEM134 TMUB2 TRMT2B UBE2NL VWA1 WDR76 XRCC2 ZNF160 ZNF205 ZNF276 ZNF442 ZNF446 ZNF480 ZNF611 ZNF652

Set: mometasone-5541
